# BRD-K72541103_JAK3 Inhibitor I_HCC515_24.0_h_10.0_um

Organism: Homo sapiens
Source: Harmonizome dataset LINCS L1000 CMAP Signatures of Differentially Expressed Genes for Small Molecules
Set type: small molecule perturbation
Association: gene-small molecule associations by differential expression of gene following small molecule perturbation
Measurement: gene expression by L1000 assay

Increased expression (90):
- 1060P11.3
- ADAM10 (ADAM metallopeptidase domain 10)
- AKR1C1 (aldo-keto reductase family 1 member C1)
- AKR1C2 (aldo-keto reductase family 1 member C2)
- AKR1C3 (aldo-keto reductase family 1 member C3)
- ALDH1A1 (aldehyde dehydrogenase 1 family member A1)
- ALOX5 (arachidonate 5-lipoxygenase)
- ANXA4 (annexin A4)
- ANXA9 (annexin A9)
- ARG2 (arginase 2)
- ASNS (asparagine synthetase (glutamine-hydrolyzing))
- ASS1 (argininosuccinate synthase 1)
- BEX4 (brain expressed X-linked 4)
- BLNK (B cell linker)
- C3 (complement C3)
- CALD1 (caldesmon 1)
- CD24 (CD24 molecule)
- CDH1 (cadherin 1)
- CEBPD (CCAAT enhancer binding protein delta)
- CFD (complement factor D)
- CLDN3 (claudin 3)
- CRABP2 (cellular retinoic acid binding protein 2)
- CRYAB (crystallin alpha B)
- CYP4B1 (cytochrome P450 family 4 subfamily B member 1)
- DEPP1 (DEPP autophagy regulator 1)
- DEPTOR (DEP domain containing MTOR interacting protein)
- DIO1 (iodothyronine deiodinase 1)
- EPHX1 (epoxide hydrolase 1)
- FBLN1 (fibulin 1)
- FGB (fibrinogen beta chain)
- FGFR2 (fibroblast growth factor receptor 2)
- FGG (fibrinogen gamma chain)
- FN1 (fibronectin 1)
- GRN (granulin precursor)
- GSTA1 (glutathione S-transferase alpha 1)
- H1-2 (H1.2 linker histone, cluster member)
- H2AC6 (H2A clustered histone 6)
- H2BC5 (H2B clustered histone 5)
- IFT57 (intraflagellar transport 57)
- IGHM (immunoglobulin heavy constant mu)
- INSM1 (INSM transcriptional repressor 1)
- KRT19 (keratin 19)
- KRT4 (keratin 4)
- LDOC1 (LDOC1 regulator of NFKB signaling)
- LPAR6 (lysophosphatidic acid receptor 6)
- MAOA (monoamine oxidase A)
- MME (membrane metalloendopeptidase)
- MMP7 (matrix metallopeptidase 7)
- MSMB (microseminoprotein beta)
- MUC1 (mucin 1, cell surface associated)
- NEB (nebulin)
- NUPR1 (nuclear protein 1, transcriptional regulator)
- NXN (nucleoredoxin)
- PDCD4 (programmed cell death 4)
- PDZK1IP1 (PDZK1 interacting protein 1)
- PEG10 (paternally expressed 10)
- PEG3 (paternally expressed 3)
- PEX11A (peroxisomal biogenesis factor 11 alpha)
- PLXNB2 (plexin B2)
- POLD4 (DNA polymerase delta 4, accessory subunit)
- PPP1R3C (protein phosphatase 1 regulatory subunit 3C)
- PYCARD (PYD and CARD domain containing)
- RAB21 (RAB21, member RAS oncogene family)
- RGCC (regulator of cell cycle)
- RTN1 (reticulon 1)
- S100A8 (S100 calcium binding protein A8)
- SCD5 (stearoyl-CoA desaturase 5)
- SCNN1A (sodium channel epithelial 1 subunit alpha)
- SCPEP1 (serine carboxypeptidase 1)
- SERPINF1 (serpin family F member 1)
- SGCE (sarcoglycan epsilon)
- SLC7A7 (solute carrier family 7 member 7)
- STON1 (stonin 1)
- SULF1 (sulfatase 1)
- SULT1A1 (sulfotransferase family 1A member 1)
- TCTA (T cell leukemia translocation altered)
- TMT1A (thiol methyltransferase 1A)
- TNFSF10 (TNF superfamily member 10)
- TPD52L1 (TPD52 like 1)
- TSC22D3 (TSC22 domain family member 3)
- TTC39A (tetratricopeptide repeat domain 39A)
- UBE2J1 (ubiquitin conjugating enzyme E2 J1)
- UCP2 (uncoupling protein 2)
- UGDH (UDP-glucose 6-dehydrogenase)
- VAMP8 (vesicle associated membrane protein 8)
- VPS28 (VPS28 subunit of ESCRT-I)
- VTCN1 (V-set domain containing T cell activation inhibitor 1)
- YPEL5 (yippee like 5)
- ZHX2 (zinc fingers and homeoboxes 2)
- ZSCAN18 (zinc finger and SCAN domain containing 18)

Decreased expression (101):
- CETN3 (centrin 3)
- PAICS (phosphoribosylaminoimidazole carboxylase and phosphoribosylaminoimidazolesuccinocarboxamide synthase)
- SLC20A1 (solute carrier family 20 member 1)
- HMGA1 (high mobility group AT-hook 1)
- SLC39A8 (solute carrier family 39 member 8)
- CCNA2 (cyclin A2)
- KIF14 (kinesin family member 14)
- CDC6 (cell division cycle 6)
- PMP22 (peripheral myelin protein 22)
- UBR7 (ubiquitin protein ligase E3 component n-recognin 7)
- TPBG (trophoblast glycoprotein)
- NIBAN1 (niban apoptosis regulator 1)
- CKS2 (CDC28 protein kinase regulatory subunit 2)
- PLAUR (plasminogen activator, urokinase receptor)
- EPN2 (epsin 2)
- POLE2 (DNA polymerase epsilon 2, accessory subunit)
- FABP5 (fatty acid binding protein 5)
- ETV5 (ETS variant transcription factor 5)
- DHFR (dihydrofolate reductase)
- HSD17B11 (hydroxysteroid 17-beta dehydrogenase 11)
- UAP1 (UDP-N-acetylglucosamine pyrophosphorylase 1)
- BAZ1A (bromodomain adjacent to zinc finger domain 1A)
- HOPX (HOP homeobox)
- LIF (LIF interleukin 6 family cytokine)
- G0S2 (G0/G1 switch 2)
- HSPD1 (heat shock protein family D (Hsp60) member 1)
- SHCBP1 (SHC binding and spindle associated 1)
- SYNJ2 (synaptojanin 2)
- SLC25A15 (solute carrier family 25 member 15)
- EFNB2 (ephrin B2)
- LAMC2 (laminin subunit gamma 2)
- ITM2A (integral membrane protein 2A)
- RAD51C (RAD51 paralog C)
- PLAT (plasminogen activator, tissue type)
- JADE2 (jade family PHD finger 2)
- SFTPB (surfactant protein B)
- DUSP4 (dual specificity phosphatase 4)
- KLF4 (KLF transcription factor 4)
- SLIRP (SRA stem-loop interacting RNA binding protein)
- RPS11 (ribosomal protein S11)
- SFTPA2 (surfactant protein A2)
- PCLAF (PCNA clamp associated factor)
- SATB2 (SATB homeobox 2)
- YTHDF1 (YTH N6-methyladenosine RNA binding protein F1)
- HSP90AA1 (heat shock protein 90 alpha family class A member 1)
- HBEGF (heparin binding EGF like growth factor)
- CASP7 (caspase 7)
- PLAC8 (placenta associated 8)
- DTL (denticleless E3 ubiquitin protein ligase adapter)
- RPL38 (ribosomal protein L38)
- SPRR1B (small proline rich protein 1B)
- CIT (citron rho-interacting serine/threonine kinase)
- BLM (BLM RecQ like helicase)
- TYMS (thymidylate synthetase)
- PRR7 (proline rich 7, synaptic)
- FOSL1 (FOS like 1, AP-1 transcription factor subunit)
- TFF3 (trefoil factor 3)
- RPA3 (replication protein A3)
- S100A2 (S100 calcium binding protein A2)
- UBE2S (ubiquitin conjugating enzyme E2 S)
- IL13RA2 (interleukin 13 receptor subunit alpha 2)
- SRSF6 (serine and arginine rich splicing factor 6)
- CHL1 (cell adhesion molecule L1 like)
- CANT1 (calcium activated nucleotidase 1)
- ETV1 (ETS variant transcription factor 1)
- SPRY2 (sprouty RTK signaling antagonist 2)
- TSPAN8 (tetraspanin 8)
- SUV39H1 (SUV39H1 histone lysine methyltransferase)
- RPL37A (ribosomal protein L37a)
- ZWINT (ZW10 interacting kinetochore protein)
- NOLC1 (nucleolar and coiled-body phosphoprotein 1)
- BATF3 (basic leucine zipper ATF-like transcription factor 3)
- MFHAS1 (multifunctional ROCO family signaling regulator 1)
- CEACAM5 (CEA cell adhesion molecule 5)
- HERC5 (HECT and RLD domain containing E3 ubiquitin protein ligase 5)
- ALDH1A3 (aldehyde dehydrogenase 1 family member A3)
- TNC (tenascin C)
- CCND1 (cyclin D1)
- CCNF (cyclin F)
- IER3 (immediate early response 3)
- CXCL8 (C-X-C motif chemokine ligand 8)
- HOMER1 (homer scaffold protein 1)
- PPIF (peptidylprolyl isomerase F)
- TIAM1 (TIAM Rac1 associated GEF 1)
- AURKA (aurora kinase A)
- TNFAIP6 (TNF alpha induced protein 6)
- LPAR1 (lysophosphatidic acid receptor 1)
- DUSP6 (dual specificity phosphatase 6)
- FGFR3 (fibroblast growth factor receptor 3)
- CCL18 (C-C motif chemokine ligand 18)
- SPRR1A (small proline rich protein 1A)
- PBK (PDZ binding kinase)
- CDK1 (cyclin dependent kinase 1)
- TRIP13 (thyroid hormone receptor interactor 13)
- SOX9 (SRY-box transcription factor 9)
- RGS2 (regulator of G protein signaling 2)
- DUSP7 (dual specificity phosphatase 7)
- ASF1B (anti-silencing function 1B histone chaperone)
- CDC25A (cell division cycle 25A)
- SACS (sacsin molecular chaperone)
- CXCL14 (C-X-C motif chemokine ligand 14)
